# Lerisetron

Organism: Homo sapiens
Source: Enrichr library LINCS L1000 Chem Pert Consensus Sigs
Set type: genes differentially expressed after treatment with a drug or compound
Resource: https://maayanlab.cloud/sigcom-lincs/#/Download

Up-regulated or higher (248):
ACSL5, ADAP1, ADH1B, ADH1C, ALCAM, ALDH1A3, ALOX5, ANXA1, ANXA11, AP2B1, ARHGAP15, ARPP19, ATAD2, ATP10B, AXL, BAMBI, BASP1, BLNK, BTG2, BUB1, C1QTNF3, C2CD2, CAMK2N1, CAPN2, CARMIL1,
CASP10, CAST, CAV2, CCN2, CCR2, CD4, CD44, CD99, CDC20, CDC42EP3, CDKN1B, CEMIP, CEP55, CES1, CFAP298, CFB, CFI, CIAO3, CKB, CLDN3, CLDN8, CLDND1, CNN2, COL10A1, COL11A1,
COL4A5, COL5A2, CSGALNACT1, CXCL2, CXCL3, CXCL8, CYP1B1, DAXX, DCXR, DEFA5, DEFA6, DKK1, DNM3, DPEP1, DPYSL3, DUOX2, E2F2, EIF5A, ELF3, ELK3, EMILIN1, EMP2, ENTPD1, EPHB2, EVI2A,
F2RL1, FABP1, FAM171A1, FANCI, FASN, FCGR2B, FGFR2, FGFR4, FILIP1L, FKBP14, FKBP5, FMR1, FZD6, GALNT3, GATA6, GDF15, GLIPR1, GLUD2, GNAI1, GNAS, GNE, GPM6A, GPRC5A, GPX2, GRB7,
GREM1, HACD3, HAT1, HBB, HLA-DOB, HMGA2, HSD11B2, HSD17B6, ID1, ID3, IDE, IDH2, IFIT1, IGFBP2, IGFBP5, IKZF1, INHBA, INPP4A, ITGA4, ITGAV, ITGB4, ITM2C, JCHAIN, KIF11, KIF14,
KRT18, KRT19, KRT81, LCN2, LEFTY1, LIF, LMCD1, LRP4, MAP2K6, MDFIC, MEF2C, MEIS2, MELK, MERTK, METRN, METTL5, MICAL2, MKI67, MKNK2, MMP10, MMP12, MSLN, MUC4, MX1, MYO1B,
MYRF, NACC2, NCAPG2, NEBL, NFE2L3, NPRL2, NR2F1, NR2F2, NRGN, NT5E, NTRK2, NUP85, NUSAP1, OLFM4, OXA1L, PAK1, PALM, PBK, PCCA, PCCB, PCP4, PDCD4, PDGFRA, PF4, PGAM1,
PHF20, PID1, PIEZO1, PLA2G4A, PLAT, PLAU, PLN, PNOC, POLR2I, PON2, PPP3CA, PRDX3, PRKACB, PRKCA, PRKCH, PSAT1, PSD3, PTPRD, PTPRO, RCBTB2, REG1A, REG3A, RFC2, RGS4, RNF43,
RPIA, RRM2, RTN1, S100A8, SATB2, SCD, SDC1, SEMA3A, SERPINA3, SHC1, SLC16A1, SLC38A1, SNAP25, SORD, SPARC, SPOCK1, SPP1, SRGN, SRSF4, STC1, STOML2, STUB1, TACSTD2, TBL1XR1, TCEAL9,
TFPI2, TGFBI, TJP3, TKT, TM9SF3, TMC5, TNNT1, TPX2, TSC22D1, TSPAN1, TWSG1, UBE2C, UBE2E3, UTP14A, VCAN, VSNL1, WBP2, YAP1, YES1, ZBTB18, ZFPM2, ZNF365, ZNF395

Down-regulated or lower (242):
TFEC, TENT5A, IL1RN, MPPED2, LRP2, LUM, EFNB2, KRT10, RASSF2, SERPINB5, PRR11, ZNF185, CYBA, FKBP1B, RRBP1, GCH1, KRT15, MAF, FTH1, HOPX, CSTA, GRAMD4, ATP8B1, BCL2A1, GPR143,
POLG2, SCGB2A2, GALNT14, TCTA, KRT14, LPL, KDELR3, TAOK1, COXFA4L2, MRPL34, ARMCX2, NEFH, ENPP1, TUBB2B, RGS5, WASF1, PEG3, HLA-DPA1, KCNK5, SNX24, CYP27B1, MAPK13, RHOBTB1, NSG1, EXT1,
LYPD3, CXCL14, DCHS1, ASCL1, PHACTR2, DDX39A, DNAJA3, TUBA1A, RETREG1, CGA, TIMP4, RBM34, EDNRB, STX3, ZKSCAN7, PLPP3, ACSL1, SPRR1B, PI3, ZNF329, MAOB, PKP1, RFTN1, EPHX3, CYB5A,
KRT23, MAP7, CPM, MTCL1, RET, TGFBR2, FBLN2, MGLL, ITPA, TUBB2A, GALC, S100A12, TBL1X, PCNA, RNF24, CD248, CTSA, RAP2A, NPIPB3, CACNA1A, MAGED1, DLC1, GLA, SETD6, FBXO11,
LAP3, INSM1, DNMT3A, LY6D, BEX4, BHMT2, ADGRG2, FBXL5, TREM1, ZNF160, KDM6A, ECHDC3, CAVIN3, SHROOM2, COPB1, PMEL, CHFR, CDS2, TCN1, TRIM44, PCOLCE2, SCGN, ITGB1BP1, ARMCX6, COX16,
CRYAB, CRK, CEBPA, FN1, CXCL13, KRT17, SERPINB3, TSPAN13, DAAM1, NDRG1, ZNF468, ZCCHC8, CCDC86, VPS35, ABCC10, STC2, PLCXD1, TFF2, RAB38, GAPDH, CHI3L2, SLC37A4, RBPMS, IRF8, GPER1,
GTF2H3, TIMM17B, TRAPPC4, C1QA, MKKS, NFATC3, SPINK5, COX7A1, PDZK1, NANOG, SOCS1, CAND2, PIK3CD, ID2, PHF20L1, CCL8, CD40, TRIAP1, DSP, HAUS2, LPCAT1, HTRA1, FABP5, FGFR1, CA12,
ZNF83, TSPYL5, HTATIP2, HLA-C, IGFBP4, OAT, TNFAIP6, PTPN13, PYCARD, KRT16, CALML3, KRT5, PHIP, CHI3L1, SMAD7, KDR, WASHC4, GPX3, CRCT1, RHCG, ARMCX1, FBXW12, CHGB, MREG, NOP56,
LTF, LY6E, MMP9, HPGD, ENPP2, GSTA4, SCAF4, MAP2K7, SPINK2, TAX1BP3, TRIM22, LDOC1, XBP1, CSTB, GSTT1, CITED2, RABAC1, IMPA2, ZNF721, HAL, TTC39A, PXDN, DLK1, DENND1B, HMOX1,
DCPH1, CRABP1, ARG1, PLEK, PHACTR1, ZNF432, ESR1, SEC23B, ZNF91, TYRP1, CHCHD7, PRSS21, CXCL9, TENM4, DCT, WIF1, LHFPL2
